Gene list: CPC015 A549 24H-aminopentamide-10.0
Species: Homo sapiens
Database: Enrichr library LINCS L1000 Chem Pert
Set type: genes differentially expressed after treatment with a drug or compound
Resource: https://clue.io/

Up-regulated or higher (31):
- CAPRIN2 (caprin family member 2)
- ERAP1 (endoplasmic reticulum aminopeptidase 1)
- ATXN7L1 (ataxin 7 like 1)
- ACRV1 (acrosomal vesicle protein 1)
- CLDN7 (claudin 7)
- ACO2 (aconitase 2)
- CASKIN2 (CASK interacting protein 2)
- FMO2 (flavin containing dimethylaniline monoxygenase 2)
- EPB41L2 (erythrocyte membrane protein band 4.1 like 2)
- DDX52 (DExD-box helicase 52)
- APOF (apolipoprotein F)
- EPB41L1 (erythrocyte membrane protein band 4.1 like 1)
- HAGH (hydroxyacylglutathione hydrolase)
- DMTN (dematin actin binding protein)
- ADGRB1 (adhesion G protein-coupled receptor B1)
- GNAI3 (G protein subunit alpha i3)
- ACTL8 (actin like 8)
- CASP6 (caspase 6)
- CASP10 (caspase 10)
- CD40 (CD40 molecule)
- AKR1C1 (aldo-keto reductase family 1 member C1)
- DHRS12 (dehydrogenase/reductase 12)
- ADAM10 (ADAM metallopeptidase domain 10)
- XPNPEP1 (X-prolyl aminopeptidase 1)
- ABHD2 (abhydrolase domain containing 2, acylglycerol lipase)
- ARHGAP25 (Rho GTPase activating protein 25)
- BAHD1 (bromo adjacent homology domain containing 1)
- TERF2IP (TERF2 interacting protein)
- HRH3 (histamine receptor H3)
- RAE1 (ribonucleic acid export 1)
- DCTN5 (dynactin subunit 5)

Down-regulated or lower (60):
- HUS1 (HUS1 checkpoint clamp component)
- NPEPL1 (aminopeptidase like 1)
- EPAS1 (endothelial PAS domain protein 1)
- ELP3 (elongator acetyltransferase complex subunit 3)
- CREB3L1 (cAMP responsive element binding protein 3 like 1)
- XK (X-linked Kx blood group antigen, Kell and VPS13A binding protein)
- OPLAH (5-oxoprolinase, ATP-hydrolysing)
- PCNA (proliferating cell nuclear antigen)
- APMAP (adipocyte plasma membrane associated protein)
- MLEC (malectin)
- ATG9A (autophagy related 9A)
- HUNK (hormonally up-regulated Neu-associated kinase)
- BCKDHB (branched chain keto acid dehydrogenase E1 subunit beta)
- CCHCR1 (coiled-coil alpha-helical rod protein 1)
- RELB (RELB proto-oncogene, NF-kB subunit)
- TICAM1 (TIR domain containing adaptor molecule 1)
- HMOX1 (heme oxygenase 1)
- KBTBD2 (kelch repeat and BTB domain containing 2)
- ARID4B (AT-rich interaction domain 4B)
- GGCX (gamma-glutamyl carboxylase)
- NR4A3 (nuclear receptor subfamily 4 group A member 3)
- ATP2A3 (ATPase sarcoplasmic/endoplasmic reticulum Ca2+ transporting 3)
- KLHL9 (kelch like family member 9)
- DCP1A (decapping mRNA 1A)
- PREPL (prolyl endopeptidase like)
- ATP2B3 (ATPase plasma membrane Ca2+ transporting 3)
- COPS7B (COP9 signalosome subunit 7B)
- CDC14B (cell division cycle 14B)
- PNMA2 (PNMA family member 2)
- RPA1 (replication protein A1)
- IL22RA1 (interleukin 22 receptor subunit alpha 1)
- TBC1D1 (TBC1 domain family member 1)
- HTR2C (5-hydroxytryptamine receptor 2C)
- GATA3 (GATA binding protein 3)
- PKLR (pyruvate kinase L/R)
- KCNK5 (potassium two pore domain channel subfamily K member 5)
- H2BC8 (H2B clustered histone 8)
- SYNRG (synergin gamma)
- RREB1 (ras responsive element binding protein 1)
- IGHM (immunoglobulin heavy constant mu)
- IMPDH1 (inosine monophosphate dehydrogenase 1)
- APBA1 (amyloid beta precursor protein binding family A member 1)
- ASF1A (anti-silencing function 1A histone chaperone)
- ITGA2B (integrin subunit alpha 2b)
- LPCAT4 (lysophosphatidylcholine acyltransferase 4)
- ALDH7A1 (aldehyde dehydrogenase 7 family member A1)
- HLA-DRA (major histocompatibility complex, class II, DR alpha)
- COPS8 (COP9 signalosome subunit 8)
- MLN (motilin)
- PTPN22 (protein tyrosine phosphatase non-receptor type 22)
- KRT31 (keratin 31)
- TMEM230 (transmembrane protein 230)
- REEP4 (receptor accessory protein 4)
- CCDC40 (coiled-coil domain 40 molecular ruler complex subunit)
- ACD (ACD shelterin complex subunit and telomerase recruitment factor)
- MARS1 (methionyl-tRNA synthetase 1)
- HFE (homeostatic iron regulator)
- ITCH (itchy E3 ubiquitin protein ligase)
- GJD2 (gap junction protein delta 2)
- NPTN (neuroplastin)
